Dmd Deficiency mouse GSE1008 sample 1635
Mus musculus, Enrichr library Gene Perturbations from GEO

Study: GSE1008
Set type: genes differentially expressed after knockdown, knockout, mutation or overexpression of the named gene
Resource: http://www.ncbi.nlm.nih.gov/geo/

Up-regulated or higher (192):
Rps5 Pgam2 Gpx3 Aopep Myoz1 Klk1b26 Ftl1-ps2 Mt2 Tcn2 Gm6570 Nrap App Ubb Cox7c Pcdha12 Mrpl30 Dmpk Ctsd Pcolce Ly6a Ybx3 Pkm Brox C1qc Iigp1
Rps15a Myl12a Plac8 Oaz1-ps Atp5po Capn1 Cst3 Prdx3 Mfge8 Cebpd Eef1a2 Myh14 Arpc4 Cyp2f2 Jund Myh4 Ybx1 Gbp7 Rps6 Ly6c1 Ndufa7 Acaa2 Man2c1 Plec Rpl34
Gm10221 H2-Aa Myom1 Myh1 Krt6a Arhgdia Slc25a4 Krt6b Tnni1 Gbp3 Gsn Rtn2 Ubc Apoe Rps19 Cox6a2 Cyc1 Rps2 Rnf10 Mknk1 Gys1 Ckm H19 Mknk2 Mb
Cog6 Elf3 Ndufb5 Pnpla2 Eif4a2 Casq1 Rap1gap Pglyrp1 Gsto1 Rps24 Aamp Pvalb Apod Pgk1 Atp5mk Ldha Tpm3 Ndufs2 Ifit3 Rps28 Krt36 Myl2 Fastk Tubb6 Tmem70
Ly6e Or13j1 Eef2 Cox7a2 H2-K2 Igf2 Srp68 LOC100044627 Mef2d Fkbp8 Rabac1 Ndufs3 Chchd10 Gpi1 Pygm Tspo Eno3 C4a Acta1 Hba-a1 Adh1 Ndufb8 Spns1 Plk3 Actc1
Rplp0 Rps16-ps2 Des Ndufa13 Anxa6 Gnas Tpt1 Fth1 Lamp1 Wfdc2 Ifitm3 Hrc Tnni2 Prkaca Uqcr10 Ak1 Uqcrc2 Rps3a1 Coq10a Cyp2a5 Mt3 Gng5 Ndufv1 Hbb-b1 Ifit1
Rpl5 Ndufb9 Gstm1 Rps10 Tnnt3 Ywhag Tnnc2 Ctss Cd74 Myl1 Mdh2 Myl4 Tpi1 Laptm4a LOC674800 Tuba1c Gpc1 Uqcrq Rsph1 Rpl41 Plet1 Cops9 Atp2a1 Qdpr Gbp2
Gm12693 Art1 Bin1 Nfix Ckmt2 Rps18-ps6 Mgp Tnnt1 Serpinb6a Nipsnap2 Grcc10 Cs Cox8b Gcdh Cox6c H1f2 Tmsb4x

Down-regulated or lower (408):
Etfb, Cct8, Rngtt, Atp5f1e, Thap4, Fmo1, Mgst1, Pdlim3, Ap4s1, Irak1, Hba-a2, Anxa11, Polr2f, Stip1, Rnaset2a, Cnbp, Pla2g12a, Kpna3, Sod1, Kpna1, Ufc1, Fermt2, Hspd1, Nrdc, Erdr1x,
1110004F10Rik, Serping1, Pdia3, Cfd, Lsm3, Etfa, Mtx2, Smdt1, Pfn2, Pmpcb, Nnt, Rtn3, Wfs1, Ndufv3, Myadm, Lrpprc, Acot13, Timm8b, Clptm1, Rab5if, Gfm1, Atad1, Aifm1, Timm13, Gstk1,
Egln1, Vti1b, Tmem119, Slc41a1, Rer1, Eng, Dnaja1, Ryr1, Lamtor5, Echs1, Cct2, Cd9, Adsl, Rpl36, Tmem126a, Trappc2l, Drap1, Rad21, Pfkm, Gstp1, Fem1a, Sar1b, Clip1, Hsph1, Snx3,
Cd81, Bpifa2, Psma7, Klhl9, Zfand6, Hsdl2, Rpl21, Swi5, GM19558, Hk2, Cystm1, Hmgn1, Rnf14, Cops3, Gart, Zfp94, Idh3a, Psmc2, Vdac3, Atp5mj, Tuba4a, Mrps21, Nr4a1, Rab7, Mrfap1,
Morf4l2, Acadm, 2310061I04Rik, Cltc, Prss23, Tmem14c, Actn3, Ran, Chmp2a, Postn, Pdha1, Ddt, Hspa8, Bnip3, Septin2, Cox7a1, Hsd17b4, Lmo7, Rtn4, Ppp1r3c, Apba3, Gabarap, Rpl13, Adss1, Trp53inp2,
Ccng1, Pafah1b1, Gyg1, H3f3a, Dynlt1a, Ndufb3, Zc3h14, Gm11847, Dscaml1, Nrep, Cd36, Fkbp4, Ssr3, Pls3, Fam162a, Prnp, Acsl1, Prdx6, Mrpl27, Sdhaf1, Uqcc2, Pno1, Slc12a2, H3c14, Dynll1,
Romo1, Hspa5, Marchf6, Gm14326, Golga4, Prdx1, Pxmp2, Pmp22, Gpam, Rflnb, Zfand5, Chpt1, Sypl1, Csde1, AI314180, Snu13, Myh3, Psme4, Eif1, Akr1a1, Ndufb11, Eci1, Psma2, Snrpd2, Hnrnpdl, Dym,
G0s2, Ppp1cb, Sypl2, Rhob, Top1, Atp6v1g1, Itgb1, Sec61g, Fam98a, Ppp2r1a, Arl6ip1, Cycs, Atp6v1e1, Septin11, Eci2, Tomm7, Mrpl18, Npm1, Hibadh, Hnrnpa2b1, Itsn1, Rnf11, Rps27a, Oxct1, Ubl5,
Naca, Psmb7, Dlst, Pdcd5, Sspn, Rab28, Atf4, Hbb-b2, Bmi1, Selenof, Gdi1, Mpc2, Mrps34, Cav1, Slc25a11, Mff, Ywhaz, Jmjd6, Col3a1, Hsp90aa1, Tmco1, Jtb, Hspa9, Apobec2, Serpinh1,
Sdha, Mrpl21, Slc25a36, Eid1, Tspan7, Art3, Maf1, Ss18l2, Hif1a, Kitl, Rab18, Pcna, Mlf1, 2610042L04Rik, Fcf1, Rps27rt, Polr2m, Rela, Tmem123, Ivd, Entpd4, Mrpl4, Fyttd1, Nckap1, Anapc5,
Anxa3, Dld, Bsg, Dusp1, H2af-ps2, Ppa2, Fh1, Slc38a2, Hspe1, Nav2, Ndufs1, Prdx5, Ugp2, Cops6, Saraf, Tmod3, Tnks2, Etfdh, Ndufa8, Sprr2j-ps, Cdh5, Gm2897, Ndufa6, Ankrd28, Slc25a20,
Uqcrc1, Micos10, Herpud1, Higd2a, Cul3, Calu, Mrpl24, Psmd1, Eln, S100a6, Psmc6, Sec16a, Ube2b, Arih1, Mtch2, Bckdhb, Nudt4, Ghitm, Vegfb, Sparc, Lats2, Bloc1s1, Psmd6, Tmx2, Tax1bp1,
Rps26, Mapkapk2, Amot, Nampt, Suclg1, Ech1, Selenot, Psma6, Dmd, Alas1, AI506816, Csrp3, Ptp4a2, Akr1b1, Cct4, Tob1, Coa3, Nkiras1, Ptp4a1, Nek7, Uqcrh, Tab2, Manf, Phyh, Hsbp1,
Ndfip1, Erh, Ank1, Cisd1, Immp1l, Strn3, Acadl, Txn1, Rpl10a, Rpl8, Schip1, Plpp3, Abcd3, Coq9, Ppic, Snx6, Tpd52l1, Gorasp2, Ilrun, Plac9, Idh3g, Fabp3, Osbpl1a, Nutf2, Rps23,
Hadhb, Phtf2, Vbp1, Anapc11, Fgfr1op2, Cab39, Rac1, Dnaaf10, Ramp1, Ei24, Cpe, Ank, Ctnnb1, Rsrp1, Acta2, Pgam1, Cript, Sucla2, Mrpl12, Sec61a2, Timm17a, Il10rb, Eif3c, Cdk2ap1, Ldb3,
Cox7b, Itm2b, Cd24a, Atp6v0c, Cox6a1, Dync1h1, Sdhb, Mrpl35, Naa60, Abcc9, Igfbp6, Rpl37, Atp6v0b, Smpdl3a, Psmb6, Ppp2r5a, Gsk3a, Clip4, Slirp, Stoml2, Myl3, H2bc4, Cox7a2l, Slco5a1, Aimp2,
Pitpnc1, Phpt1, Rpl18, Srst, Prpf8, Iars1, Snrpe
